Set: BD-34-PN26_0.01uM
Species: Homo sapiens
Database: Harmonizome dataset NIBR DRUG-seq U2OS MoA Box Gene Expression Profiles
Description: Dose=0.01uM (Novartis)
Set type: drug perturbation
Association: gene-drug perturbation associations by differential expression of gene following drug perturbation
Measurement: gene expression by RNA-seq

Increased expression (7):
- MLF2 (myeloid leukemia factor 2)
- RPL38 (ribosomal protein L38)
- COX6B1 (cytochrome c oxidase subunit 6B1)
- OLFML3 (olfactomedin like 3)
- RPLP2 (ribosomal protein lateral stalk subunit P2)
- RPL35A (ribosomal protein L35a)
- RPS27 (ribosomal protein S27)
